Organism: Mus musculus
Source: Enrichr library Gene Perturbations from GEO
Set type: genes differentially expressed after knockdown, knockout, mutation or overexpression of the named gene
Resource: http://www.ncbi.nlm.nih.gov/geo/

Up-regulated or higher (317):
Ndufa1 Haus1 Tdh GM3601 Csde1 Fkbp3 Cops2 Srsf7 Cbx3 Dcaf13 Fndc3c1 Ppia Srp54a Psmb7 Pfn2 Cyb5a Trim33 Bnip3 Pcna Cubn G3bp2 Gapdh Ccnb1 Manf Ero1a
Ivns1abp Rpl23a 1810009A15Rik Eif5a Ube2e1 Pcnp Eef1a1 Rpl5 F2r Hnrnpa0 Chordc1 Vps35 Selenop Ap3s1 Pdia6 Sem1 Abracl Mad2l1 Atp5pf Fnbp1l Emc2 Hnrnpc Tmem165 Cept1 Mak16
Skp1 Rps29 LOC100045848 Rpl31 H2az1 Ctnnb1 Tfg Sinhcaf Ddx3x H3f3a Dcn Laptm4a Hmgb1 Dhx15 Slc2a3 Rps3 Hnrnpa3 Asf1a Dnajc7 Fabp7 Anp32e Cox6b1 1110059E24Rik Sptssa Bex3
Sar1b Capza1 Cul4b Sgk1 Spc25 Rbm3 Dek Hnrnpa2b1 Tpt1 Matr3 Rpl34 Oaz1-ps Lum Smim15 Pgk1 Tardbp Ttr Pkm Casd1 Atp5f1a Npm1 Xpo1 Dnajc10 Golga7 Arcn1
Rplp1 Gtf2b Pclaf Rps23 LOC100048552 Gpbp1 Cse1l Hoxa1 Sumo1 H3f3b Lin28a Txn1 Rpl7 Dync1i2 Tuba1a Eif4a2 Psma2 Gnai3 Armcx3 Psma3 Ywhaq Rpl22 Snrpe Tspan6 Exosc9
Gm2710 Prpf38a Dstn Fcf1 Psmd14 RAB1 Hsp90aa1 Ndufv2 Cnpy2 Gsta4 Spin2c Xist Ndufs1 Hnrnph1 Apex1 Tcp1 Bhlhb9 Gcsh Spcs3 Cox7a2 Hmgb3 Ctsh Cfdp1 Cul1 Mtx2
Msantd4 Clk1 H3f5 LOC100503721 Naca Rdx Uba3 Pigp Luc7l3 Ptma Hnrnpm Ranbp1 Taf13 Rpl38 Mettl9 Paics Vbp1 Gm6788 Gm16374 Lage3 Dnajc8 Polr2g Rpl4 Laptm4b Sec11a
Gdi2 Rars2 Sumo2 Slc39a10 Cd24a Apoa1 Gabarap Tdp2 Nap1l4 Supt4b Gm8203 Slc2a2 Postn Rps2 Rpl15 Psma4 Rpl31-ps12 Ndufa9 Rars1 Magoh Bzw1 Gm4076 Tra2b Miat Oat
Rpl22l1 Ca4 Ska2 Hat1 Uqcrb Gm8225 Thoc2 Gm11847 Rpl10 Kpna2 Rps3a1 Tceal8 Tbca Nedd4 Ezh2 Armcx2 Itm2a Cetn3 Capza2 Cnbp Alb Zfp422 Gm7334 Psmc6 Nckap1
Ldhb Rps4x Nap1l1 Nrep Ppa1 Gm12191 Mir17hg Prdx1 Arl6ip1 Nup37 Dock11 Rpl9 Psma5 Ubb-ps Serp1 Plrg1 Cacybp Paip2 Hdac2 Stx7 Dnaja1 Rbp4 Coxfa4 Snhg8 Emb
Nuf2 Bccip Calm2 Nae1 Gm10335 LOC100044627 Mrps18c Cdc123 Rps7 Cks2 Pmp22 Rab9 Rpl35a Gm12481 Gm13430 Cdk1 Atp5f1c Pgrmc1 Rpl23 Rtraf Shcbp1 Eif3e Crabp2 Rpl6 Tceal9
Idh1 Pcbd1 Srp9 Snrpg Abcg2 Prom1 Mest Dpy30 Stag2 Lsm8 Hnrnpdl Rps17 Morf4l1-ps1 Rps6ka6 Hnrnph3 LOC100504949 Ppp1cc Dynlt1a Haus3 Dynll1 Rnf7 Pomp Srsf5 Immp1l Morf4l2
Hmgn1 Zranb2 Cdk4 Spcs2 Rpl18a Stmn1 Ssr3 Eif1ax Vdac3 Rps6-ps4 Myl6 Bex4 LOC630855 Lsm3 Fmnl2 Hmgn2-ps1 Tma7

Down-regulated or lower (283):
Myh7, Tuba4a, Mybbp1a, Pdcd11, Ubc, BC094435, Lamp1, Glrx5, Ubac1, Pcbp1, Alad, Alas2, Trap1a, Gtf2f1, Smarca4, Hba-a2, Ints5, Snx17, Arhgdia, Fdx1, Smdt1, Hbb-y, Taldo1, Mars1, Actn4,
Rhox9, Tpi1, Gjb3, Pprc1, Scarb1, Gjb5, Cdkn1c, Gpx1, Nop56, Acadvl, Eif4g1, Hbb-b1, Bptf, Procr, Eif3i, Aldoa, Dnmt1, Rpl37a, Phb2, Impdh2, Tfap2c, Csf1r, Larp4b, Tmsb10, Mthfd2,
Gata1, Rhox5, Cox5b, Eif3d, Eif3g, Rpl19, Zc3h18, Mageb16, Rpl28, Pom121, Cox6a1, Septin9, Myadm, Prpf6, Hunk, Hexa, Fbl, Noct, Eif1, Ssrp1, Slc4a1, Trim10, Tpm2, Krt8, Tgm2,
Ndufs7, Pf4, Tmem14c, Gsn, Lgals3, Chd4, Ctsz, Ampd2, Rpl18, Ctsd, Pgam1, Vamp8, Ube2v1, Rpl14, Rps11, Ddx39a, Ppp1ca, Cdt1, Acat2, Asns, Phlda2, Gstp1, Rps15, Kdm1a, Cyc1,
Rps10, Rpl13a, Tfpi, C1qbp, Mogs, Rpia, Ubtf, LOC100505088, Psap, Hnrnpul1, Mcm5, Lsm4, Anxa5, Brd4, Hk2, Eif3c, Cfl1, Grn, Nudt4, Krt7, Rpl14-ps1, Adgrf5, 1110038B12Rik, Cox4i1, Trim25,
Ceacam9, Cdca8, Gm10269, Pabpn1, Prr13, Supt5, Rhox6, Anp32b, Lonp1, Rpl36, Slc25a37, Plac1, Odc1, Psmd3, Krt19, Serpinb9g, Hoxb5os, Ndufv1, Ndufa13, Fau, Bex1, Ndufb10, Samm50, Ca2, Ermap,
Klf1, Myo18a, Hbb-bh1, Dsp, Rrs1, Nudc, Pfn1, Plet1, Ldha, Hba-x, Sars1, Ybx3, Eif4b, Ndufs2, Srsf9, Snrpd2, Adm, Srm, Col4a1, Rexo2, Slc39a7, Lyar, Vasp, Sf3a2, Aldh9a1,
Pigq, Cldn13, Pacsin2, Rpl11, Acp5, Prl3d2, Cd9, Usp10, Sap30l, Naxe, Plin2, Drosha, Hemgn, Piezo1, Pdap1, Pycr2, Gpi1, Sulf2, Edf1, Nars1, Psmb5, Erdr1x, Nop53, Mdh2, Cdc6,
Trappc10, Acsl5, Hmbs, Rps27rt, Mrpl2, Prl4a1, Nolc1, Dap3, Ier3, Eif3f, Atad3a, Mt2, Fat1, Hnrnpu, Sfmbt2, Ptgr1, Lig1, Macroh2a1, Serpine2, Cs, Sin3b, Phf10, Cdc34, Plac8, Ahsp,
Ccne1, Blvrb, Tmem234, Atp5f1d, Fhip2b, Prl7a1, Kdm6b, Col4a2, Srsf4, Ppm1g, Rplp2, Pabpc4, Lrrc47, Hsp90ab1, Pfdn6, Hspb1, Urod, Slc2a1, Basp1, Srrm2, Prl2c2, Rhd, Ldoc1, Ubxn1, Rps4l,
Ctss, Ctnnbl1, Tbrg1, Hars1, Serpinb9h, Ndufb7, Igf2bp2, Errfi1, Pgd, Aprt, Rpl13, Eef1g, Rps19, Creld2, Timm13, Larp1, Rpl8, Magea9, Srrt, Cpsf3, Ppan, Pabpc1, Gm11702, Krt18, Tkt,
Lgals1, Etfb, Galk1, Prl3d1, Cpsf1, Ftl1, Mpo, Gm6756

Gene list: Runx1 KO mouse GSE2592 sample 973
Study: GSE2592
